# CPC009 PC3 6H-BRD-K14939371-10.0

Organism: Homo sapiens
Source: Enrichr library LINCS L1000 Chem Pert
Set type: genes differentially expressed after treatment with a drug or compound
Resource: https://clue.io/

Up-regulated or higher (7):
APOE, CERS4, MAP2K2, MEIS3P1, MTMR7, NBR1, NCR3

Down-regulated or lower (2):
- AK2 (adenylate kinase 2)
- NOS3 (nitric oxide synthase 3)
